Organism: Homo sapiens
Source: Harmonizome dataset LINCS L1000 CMAP Signatures of Differentially Expressed Genes for Small Molecules
Set type: small molecule perturbation
Association: gene-small molecule associations by differential expression of gene following small molecule perturbation
Measurement: gene expression by L1000 assay

Increased expression (116):
SMARCA1, ZNF91, RCBTB2, FAM8A1, CKB, HCLS1, POLR2E, NKTR, PCK1, FOS, MT1F, DSP, CD163, APOA2, PBX3, MT1M, ALDH5A1, TPP1, TYROBP, FHL1, STK26, DUSP6, EGR1, XIST, MGP,
SFRP1, CCL4, MT1G, MXRA5, MEF2C, GBE1, PECAM1, ID1, ID3, SH3BGRL, LMO3, PDK4, AMPD3, HSD17B4, NQO2, MT1E, ERBB4, CCL20, IFITM2, IGFBP7, BTG2, MT1HL1, F2RL1, PITPNC1, TIMP3,
STC1, LOX, CD74, ADH1B, LGMN, 1060P11.3, ITM2A, TXNIP, HMOX1, IFRD2, CYBA, CCN2, NQO1, IFITM1, NR4A2, TNFAIP3, ITGA4, TFPI2, AP3S1, NME4, BMP2, PTGS1, MSN, H2BC8, WSB1,
PSENEN, LAPTM4B, TRBC1, RGS5, MXI1, CEP70, LRRC17, EIF5A, CADM1, BHLHE40, IL2RG, RBP4, THBS4, CSRP2, MT1H, SPARCL1, ADD3, IGFBP2, ATF3, CLEC2B, SERPINF1, SRPRA, CDKN1C, PRKAR2B, TTC3,
FOSB, MT1X, GPX3, GUSBP3, JUN, SMC1A, COL4A5, ABCA1, GPM6B, MARCHF6, CD3D, GADD45B, LAMP3, DST, CCN1, NR4A1

Decreased expression (80):
PTPRN2, SPINK1, ST7, NET1, KLF4, KDM5D, HSPA8, RAB22A, JMJD6, UBE3C, CALML3, KLK5, KRT23, EIF1AY, TOP2A, VOPP1, RBM38, DDX3Y, USP22, ADO, OPN3, TMEM97, CDC25B, TACSTD2, ZWINT,
KRT19, TFAP2C, SMC4, CYP1B1, CDK1, S100A9, DNAJC12, CSTF1, TRIL, ATP1B1, ATP2A2, HSPH1, HSPA1A, HEATR1, GYG1, NUP85, S100A7, RIN2, CSE1L, WIPF2, NUP62, AURKA, MED24, CDC20, TIMM9,
TXLNA, INHBB, XBP1, CANT1, RNF19B, YBX3, RRM2, LIMCH1, ADGRG2, SLC24A3, CCNA2, STIP1, RPS4Y1, PSMD3, USP1, PCNA, TM9SF3, BICC1, SLC25A37, B4GALT5, PNP, SCAND1, ILF2, TYMS, KRT7,
FGFR2, AKR1B10, UBAP2L, UCK2, RAE1

Gene set: BRD-K19220233_JNK-9L_SKBR3_24_h_10_um
